# AB-16-HE44_10uM

Organism: Homo sapiens
Source: Harmonizome dataset NIBR DRUG-seq U2OS MoA Box Gene Expression Profiles
Set type: drug perturbation
Association: gene-drug perturbation associations by differential expression of gene following drug perturbation
Measurement: gene expression by RNA-seq

Dose=10uM, 2-Aminobenzenesulfonamide, Carbonic anhydrase inhibitor targeting CA1, CA3, CA4, CA5A, CA8, CA11, CA5B, CA10 (Novartis, 72894)

Decreased expression (1):
- NFKBIA (NFKB inhibitor alpha)

Link: https://pubchem.ncbi.nlm.nih.gov/compound/72894
